# Genes Down-Regulated In OPCs Of HD Patients Vs Control PMID32681824

Organism: Homo sapiens
Source: Enrichr library HDSigDB Human 2021
Set type: gene signatures collected for Huntington's disease research
Resource: https://www.hdinhd.org/

Genes (364):
ABCA1, ABCG1, ABHD2, ACTB, ACTG1, ADGRG1, ADK, AFAP1, AGAP1, AGBL4, AHI1, AIG1, AMZ1, ANKRD10, ANKS1B, ANKUB1, APCDD1, APOD, APOE, APOO, ARMCX4, ARPP19, ASIC2, ASTN2, ATF7IP2,
ATP1A1, ATP2B1, AUTS2, B2M, BACH1, BASP1, BCAN, BCL2L14, BEX1, BEX2, BEX3, BEX4, BICD1, BIRC6, BRINP1, C1QL1, CACNA1E, CACNA1G, CACNA2D1, CACNA2D3, CACNB2, CADPS, CALM1, CCDC14, CCDC66,
CCSER2, CD46, CD63, CD9, CHD9, CIRBP, CKB, CLVS1, CMC2, CNTN5, COL11A1, COL9A1, COL9A2, COL9A3, COXFA4, CPE, CREM, CRLF3, CRYAB, CSPG5, CST3, CTNNA3, CTXND1, CXADR, DBI,
DDAH1, DDX18, DDX24, DDX5, DNAH11, DNM1L, DPYSL3, DYNLL1, EDIL3, EEF1A1, EEF1A1P5, EID1, EIF1, EIF4A2, EML4, ENAH, ENOX1, EPC1, EPHB1, EPN2, FAM110B, FBLN2, FERMT1, FHOD3, FNBP4,
FOXN2, FTH1, FTL, FUS, GALNT1, GALNT2, GALNT7, GALR1, GAPDH, GHR, GINS3, GMDS, GNPTAB, GOLM1, GPATCH2, GPATCH2L, GPC5, GPC6, GPCPD1, GPM6A, GPNMB, GPR155, GPR17, GRIA2, HECTD1,
HECW1, HERC1, HFM1, HMGN1, HNRNPA2B1, HNRNPC, HNRNPCL1, HNRNPCL2, HNRNPCL4, HNRNPDL, HNRNPR, HSPA5, ICA1, IL1RAP, ITM2B, ITM2C, ITPR2, KCNH8, KCNQ1, KCNT2, KCTD16, KIAA0319L, KIAA1328, KIF3A, KLHL23,
KLHL28, L3MBTL4, LAMA4, LIMA1, LNX1, LPGAT1, LRFN5, LRMDA, LRP6, LRRC7, LRRFIP1, LRRFIP2, MAPK8, MARCKSL1, MBP, MDH1, MEIS2, MFF, MGST1, MON2, MPPED2, MROH9, MRPS5, MT1X, MT2A,
MTERF1, MTHFS, MYO16, MYT1L, N4BP2L2, NAALAD2, NAPEPLD, NCALD, NDUFV1, NEDD9, NHSL1, NKAIN4, NKTR, NOVA1, NR6A1, NRDC, NRXN3, NSF, NT5E, NTNG1, NTRK2, OLIG1, ORMDL1, OSBPL8, P2RY14,
P3H2, PAK1, PARD3B, PBX3, PCMTD2, PCNX4, PCP4, PCSK1N, PDCD6IP, PDE4D, PDE5A, PDXDC1, PDXDC2P, PEBP1, PER3, PGRMC1, PHACTR1, PHYKPL, PIGC, PLAT, PLCE1, PLLP, PLP1, PLPPR1, PMEPA1,
PMP2, PNN, PPP1R9A, PPP2R3A, PRKCB, PRMT2, PRP4K, PSAP, PTN, PTPRT, PTPRZ1, RAB11A, RAB3C, RANBP17, RAP1GAP, RAPGEF5, RASAL2, RBFOX1, RBM39, RCN2, RDX, REV3L, RFX4, RIC3, RIMS2,
RNF111, ROBO2, RPL10A, RPL11, RPL13, RPL14, RPL15, RPL23A, RPL29, RPL30, RPL6, RPS15, RPS7, RTN4, RYR2, S100B, SARAF, SAT1, SBF2, SCARB2, SCG3, SCG5, SCRG1, SECISBP2, SENP7,
SERINC5, SERPINE2, SFPQ, SGCD, SGCE, SGCZ, SHC3, SHISA6, SHISA9, SHROOM4, SLC1A3, SLC22A17, SLC24A3, SLC35D4, SMCHD1, SNAP25, SNRNP70, SON, SORBS2, SOX4, SPATA6, SPCS2, SPON1, SPRED1, SRP14,
SRSF11, SRSF5, SRSF7, STRBP, SUMF1, SUSD1, SUSD4, SYN2, SYN3, SYT11, SYT14, TAF1D, TARBP1, TAX1BP1, TCF7L1, TERF2IP, THBS4, TIMP3, TMBIM6, TMEM163, TMSB4X, TNK2, TNS1, TRPC1, TSC22D1,
TSPAN7, TTC17, TTC6, TUBA1A, TUBB2B, TUT4, U2SURP, UBB, UBC, UGGT2, UNC79, UPF3A, UPP2, URI1, USP54, VEGFA, WDPCP, WSB1, XRCC5, XYLT1, YME1L1, ZDHHC21, ZFHX3, ZFYVE16, ZMAT1,
ZNF117, ZNF207, ZNF248, ZNF490, ZNF518A, ZNF595, ZNF607, ZNF708, ZNF716, ZNF718, ZNF726, ZNF728, ZNF732, ZNF90

Study: PMID:32681824
